# Rotigotine

Organism: Homo sapiens
Source: Enrichr library Proteomics Drug Atlas 2023
Set type: proteins whose abundance changes after treatment with a compound
Resource: https://www.nature.com/articles/s41587-022-01539-0

Up-regulated or higher (146):
ABHD15, ABHD2, ADAM19, ALKBH7, ALPK3, ANKRD18B, ARG2, ATMIN, AXIN2, BAHCC1, BDP1, BOK, BORCS6, CD63, CELSR2, CELSR3, CERK, CHN1, CLCN6, CMC1, COBLL1, COL6A3, CREBZF, CREG1, CTNND2,
CTSB, CYBA, CYBRD1, DERPC, DOCK11, EPB41L1, EPN3, ESYT2, EXPH5, F10, FAM117A, FBXL16, FBXW7, FLYWCH1, FOXC1, FRMD6, FTH1, G2E3, GALNS, GATA2, GATA6, GKAP1, GORASP1, GPBP1L1, GPR108,
H1-0, H1-2, H1-3, H1-4, HMGCR, HNRNPA1, IL6ST, INTU, ITGB8, JOSD1, KLC1, KLF3, KLHL2, KLHL24, MARK2, MCRIP2, MSH5, MT1F, MT1X, MT2A, NEBL, NECTIN3, NOP10, NOVA2, NTSR1,
OSER1, OSGIN1, PAFAH1B2, PDLIM3, PLA2G15, PMF1, POC1A, PPIE, PPT2, PRDM2, PRELID1, PRKAA2, PRR3, PTGES, PTTG1, PTTG1IP, PXDN, RAC2, RASA4, RERE, RNF115, RNF130, RPGR, RPGRIP1L, RPL37,
SARAF, SARDH, SAYSD1, SEC14L1, SET, SH3RF2, SLC39A8, SLC44A1, SLC6A17, SOX6, STC2, STMN1, STOML1, SYNGAP1, TAF1D, TASP1, TFAP4, THAP9, THBS2, TIA1, TMEM179B, TMEM51, TNXB, TOP1MT, TP73,
TPM1, TRHDE, TSPAN3, TUB, UBE3B, VSIG10, WIPI1, WWC2, YAE1, ZC3H14, ZDHHC12, ZDHHC2, ZFHX2, ZFHX3, ZNF263, ZNF268, ZNF460, ZNF525, ZNF552, ZNF711, ZWINT

Down-regulated or lower (146):
TPGS2, CYTH3, FN1, MAP4K4, GPRC5C, RARA, TCEA3, PEA15, ERO1B, ABRACL, DPP4, SLC35A3, TOB1, PON3, CDKN1A, MYL6, DUSP5, INVS, DOHH, PGBD2, ZSCAN20, SASH1, SERINC5, LIPA, ALKBH5,
TRAPPC6A, SLC12A4, PACRGL, SLC30A3, NR4A2, PARP8, CYP27B1, RNF220, ARHGEF28, PIP, LMCD1, TRAM2, MAGEF1, BAG1, PNKD, CKM, AZGP1, NFU1, XIRP2, UBL3, AXIN1, ZNF185, ETS1, ERC2, ARID3B,
TNFAIP3, SGTB, ZNF267, FGB, PKLR, TET2, MCOLN2, ARMC7, MSANTD4, KLF2, CD82, TRPM7, ACSM3, PARD6G, RNF19A, CSRNP2, SLC39A4, ALMS1, CCDC9B, MDM2, ITGA1, DYNC2LI1, DST, ABCD4, ZCCHC10,
PIP4P2, IRGQ, TLE5, PHLDA3, DNAL4, CLK4, FAM219B, TRIP12, UBE2L6, RNF8, SLC26A11, DDTL, KSR2, CAPZB, SLC29A2, BDH2, TCTN3, CCNE1, SLC43A2, ANGPTL4, MYL3, FAM241B, TMEM59, MTSS2, GEM,
TLCD4, JUN, MSL2, NUCKS1, LGALSL, NAT9, NOS3, ICAM5, SLC2A3, RNF185, ZNF697, ACTBL2, LTN1, NAAA, FCHSD1, TTC9, VSIR, VAV1, DHRS11, PAXX, ASB8, FYRD1, TRMO, CDKN1B, ABTB1,
MYADM, SESN2, TOR2A, MYO15B, AP5S1, TMC6, TLL2, INO80B, HERC3, CRIM1, MOCS2, LZTS1, PAH, MIF, S100A2, TP53, FAM13A, GPRC5A, NOL3, CYP1A1, ZNF669
